Set: CRCGN013_HEPG2_24H:D04
Species: Homo sapiens
Database: Harmonizome dataset Carcinogenome Chemical Perturbation Carcinogenicity Signatures
Description: tretinoin 5.03 um perturbation at 24 h in HEPG2 (Carcinogenome)
Set type: small molecule perturbation
Association: gene-small molecule perturbation associations by differential expression of gene following small molecule perturbation
Measurement: gene expression by L1000 assay

Increased expression (48):
- UBQLN2 (ubiquilin 2)
- P4HTM (prolyl 4-hydroxylase, transmembrane)
- RRAGA (Ras related GTP binding A)
- CHN1 (chimerin 1)
- DHX29 (DExH-box helicase 29)
- LCN2 (lipocalin 2)
- NUDT9 (nudix hydrolase 9)
- BACE2 (beta-secretase 2)
- MYLK (myosin light chain kinase)
- GFOD1 (Gfo/Idh/MocA-like oxidoreductase domain containing 1)
- NFKBIA (NFKB inhibitor alpha)
- CEBPA (CCAAT enhancer binding protein alpha)
- STK10 (serine/threonine kinase 10)
- KCNK1 (potassium two pore domain channel subfamily K member 1)
- MLLT11 (MLLT11 transcription factor 7 cofactor)
- PIK3R3 (phosphoinositide-3-kinase regulatory subunit 3)
- ATP11B (ATPase phospholipid transporting 11B (putative))
- PARP2 (poly(ADP-ribose) polymerase 2)
- HMOX1 (heme oxygenase 1)
- MAMLD1 (mastermind like domain containing 1)
- MCM3 (minichromosome maintenance complex component 3)
- KIFBP (kinesin family binding protein)
- SMARCD2 (SWI/SNF related BAF chromatin remodeling complex subunit D2)
- IKZF1 (IKAROS family zinc finger 1)
- PDLIM1 (PDZ and LIM domain 1)
- EPM2AIP1 (EPM2A interacting protein 1)
- ECH1 (enoyl-CoA hydratase 1)
- KLHDC2 (kelch domain containing 2)
- DENND2D (DENN domain containing 2D)
- RAB11FIP1 (RAB11 family interacting protein 1)
- SFTPB (surfactant protein B)
- HYOU1 (hypoxia up-regulated 1)
- TDO2 (tryptophan 2,3-dioxygenase)
- ATP6V0C (ATPase H+ transporting V0 subunit c)
- CDPF1 (cysteine rich DPF motif domain containing 1)
- NIPSNAP1 (nipsnap homolog 1)
- VPS28 (VPS28 subunit of ESCRT-I)
- WFS1 (wolframin ER transmembrane glycoprotein)
- HOXA5 (homeobox A5)
- TMEM214 (transmembrane protein 214)
- SERPINA7 (serpin family A member 7)
- SDHB (succinate dehydrogenase complex iron sulfur subunit B)
- PCK2 (phosphoenolpyruvate carboxykinase 2, mitochondrial)
- GABARAP (GABA type A receptor-associated protein)
- GNA15 (G protein subunit alpha 15)
- DNAJB2 (DnaJ heat shock protein family (Hsp40) member B2)
- MINDY1 (MINDY lysine 48 deubiquitinase 1)
- ANO1 (anoctamin 1)

Decreased expression (42):
LDHD, DUSP6, CAB39, ACOT9, ARID5B, LOC124907782, INPP1, FBXL12, PPP2R5E, FAT1, PCCB, SLC2A6, TNFRSF21, HMGA2, EDN1, CCNB2, UBE3C, IARS2, CDKN1B, PKIG, GLRX, IER3, MVP, USP6NL, AKAP8,
RAI14, ALDH7A1, PLS1, S100A4, HERPUD1, TXNRD1, PTPN12, DSG2, PPARG, UGDH, KLHL21, COG2, CDC45, MAFF, BLCAP, EMP1, MYC
